Gene list: SIRT1 OE human GSE30486 sample 2351
Species: Homo sapiens
Database: Enrichr library Gene Perturbations from GEO
Study: GSE30486
Set type: genes differentially expressed after knockdown, knockout, mutation or overexpression of the named gene
Resource: http://www.ncbi.nlm.nih.gov/geo/

Up-regulated or higher (263):
PGPEP1L, RILPL2, MRGPRD, RTP4, GP5, MC5R, LOC100130238, CTSK, H4C14, CTSV, INMT, SLC25A21, KRTAP5-9, SNTA1, LENG8, CGB5, GPR160, LEMD2, GPI, RPS6KA6, APOC1, LOC100132352, NGLY1, CNFN, B3GNT8,
SYNPO, MAPRE2, MDH2, DDAH2, TANC2, CPE, UBE2Q2P2, ARGLU1, RPL3, LINC01170, C6orf163, MFSD1, F8A2, AVEN, SNORD31, SHISA2, PGS1, ITGA1, HOMER3, TNFRSF14, LGALS12, THAP4, FKBP8, RAB31, ARG1,
EPHB4, MIR548I4, RN7SK, CROT, SPIRE2, TRAPPC14, WDR62, ANKRD30BP2, SHISA5, EPS15, PRICKLE4, TMEM50A, ST6GALNAC2, PBX4, KHDC4, ACOX3, AGPAT4, MIOS, SLC16A2, COL15A1, FARP2, ISL1, SNX30, OR5M9, UQCRHL,
MIR1282, VPS9D1, CRB1, ATG14, VMP1, DLX3, RASGEF1A, TMEM184A, HGS, VWC2L, MED29, HIGD1B, COLEC12, DR1, STPG4, PHLDA2, SURF2, SMIM12, SNORA80A, CYP26B1, KRT222, SNORD27, COX6C, EIF4A2, TMEM254,
LYSMD1, SNORA60, BAK1, PPIB, ARPC1B, TAL2, NOXA1, MXRA8, FUBP3, DENND3, H1-2, FAM47E, TELO2, CEMIP2, KLF9, MAP3K12, MIR365A, MRPS31P5, CYP3A4, PPP1R3D, EBLN2, NPY6RP, WIPI1, ANXA2R, C19orf18,
EML3, SNORA17B, SNORA61, SNORA41, ATF7IP2, FAM227A, CARD19, KRTAP9-1, RGS2, POLA2, GPRC5B, IRX6, NFYA, KIF2A, NAGLU, TLE1, NUDT12, SNORD14A, APCDD1, LINC01126, TMEM68, SAMD9L, RAB9B, TPT1, CCDC88C,
OAF, LMBR1L, LPIN1, OR1F1, RPS8, PSMB1, CADM4, OST4, VSX2, STK11, SNORA14A, OXCT1, NAPA, MCRIP1, SLC28A2, ZNF620, IDH3A, PMF1, HEXD, RRP9, ASB16, ZNF561, ZNF236, PSMD8, SSX2IP,
CLK1, VAMP2, CAPN2, TEDC2, POLQ, RNF182, DIO3, SLC18B1, DDX17, NFAM1, MEIS1, LOC286254, ACKR5, GSTT2, TMEM127, ANKFN1, LCMT2, MIGA2, TMEM200B, FXYD4, PGF, GTF2E1, ZDHHC20, MST1, MAGEA5P,
PERP, SNORA52, PSKH1, INHBA, GUCY2C, PHF14, METTL2B, SNORD3D, PDE4A, MIR29B2CHG, MLLT11, GAREM1, TENT2, EDDM3A, HSD17B7, JTB, BARD1, LOC391722, ARHGAP36, TNIP2, ZNF608, FHAD1, TNC, MFN2, BUB1,
RASGRP1, CCDC144CP, MIR1276, LAPTM5, DYNAP, SNHG12, AGBL4, MAP3K8, HAND1, UCHL1, NUBP2, H19, RFT1, CCR7, KCNJ13, FGF11, OR10A4, PGLYRP1, GAST, CLCN1, TEKT1, MIR216B, OR2AK2, DCUN1D3, CDKN1C,
CHADL, ITGB1BP1, PIK3R3, DNAJC25, MISO1, GRM5, TEX2, MYO7B, CGB2, RAB14, SIPA1L3, GNRHR2, DAPK1

Down-regulated or lower (337):
LOC644936, LMAN1, EIF5AL1, ARFIP2, DOK1, CT62, GARIN1B, KRTAP10-11, PALD1, KCNA5, PLK1, NCAPD2, ANO8, NAA10, CDK14, DHODH, RN7SL1, LCE1B, REXO4, SLC1A6, CCDC178, ZNF518B, CCDC47, AUP1, CLMB,
ZNF638, ZNF446, TNN, ESCO1, CIB4, LMOD3, DEFB133, BLTP2, BRCA1, CDC50B, MAS1L, RLBP1, ZDHHC12, PTGES3, ZNF691, TSLIG3C, ACBD4, SKA1, AARS1, PSMC5, USB1, AMY1C, DISC2, ITGB3, SCARNA14,
EIF3CL, MZT2A, BRCC3, JADE2, BTC, RAB39B, PSME3IP1, BLOC1S1, CDC123, RNF19B, ITPK1-AS1, LOC401127, MAGEL2, GKN1, TMEM145, ITPKC, APOB, OR5AC2, VWA3A, EIF3A, SRD5A3, BNIP5, FETUB, MIR486-1, FAM228A,
GRIN3A, SNF8, ACADL, ARR3, DOHH, SOWAHB, TACC3, USP43, RNASEH2B, CAND2, ABCA3, MSN, ADRA2B, GANAB, LDAH, MOB2, PP14571, NUTF2, TNFRSF6B, SCARNA9L, NCBP2AS2, AURKB, HPYR1, CENPF, FAM20B,
LOC340357, LINC00362, GTSE1, SPDYE2B, MTRFR, AADACL3, UBE2S, PARD6B, KRT18, CFAP251, CSAG1, HACD4, SLC25A10, SLC2A4RG, ZNF738, SNORD63, AQP7P1, SACK1F, HAUS2, RAB1B, YJU2, DAZAP2, NPR1, FXR2, PHB2,
DDAH1, LILRA2, EMC1, SERP1, UMPS, FAM124B, ACO2, MIR2278, GALNT2, EIF5B, LY6K, SCARNA8, CCDC172, TKTL1, SCARNA23, SLC9A2, HNRNPA3P1, CCHCR1, ANKRD53, SCARNA9, MMP13, SNORD14B, NR2C2AP, CHMP1A, PDE1B,
CDIPT, SNORA33, ZC3H3, PTPRH, MAP3K5, ODAPH, PRKCI, CUL9, BSPH1, METTL26, MLX, PCSK5, ZNF593, GZMM, MRPL1, NACA2, CD27-AS1, SNORA11B, GCN1, TADA2B, H2BC13, BAGE5, SPATA2L, RNU1-3, PFDN6,
HSD11B2, SLC38A4, VTRNA1-1, CCBE1, BHMT, ASXL2, TERC, MDH1B, PPFIA3, SPATA24, SPATA20, PRRG3, ARPC3, ALG3, NHLRC2, SCARNA13, USP11, NMRAL1, NARS1, MIR1470, RABL6, CMKLR2, TNIP1, ATP13A1, MT1A,
LBX2-AS1, MMP19, SNORA5B, RLF, QRFPR, CHRDL2, TDRD1, FAM107B, STK10, KRTAP19-6, B3GNT3, PLXDC1, HAUS4, VAV2, C1orf94, B3GAT3, OIP5-AS1, NMI, MC1R, MAPK13, POTEE, CLIC5, BCKDHA, LINC02909, MIDN,
KRTAP13-4, TGDS, NACA4P, MAP2K7, FAM43B, LRP3, TAPT1-AS1, FGFR1OP2, YIF1B, COG7, PRY2, MIR516A1, AKR7A2, POTEG, CBX1, VPS26A, TAAR3P, ACTL8, SNX10, MRPL20, GABARAPL1, PEBP4, BTNL10P, ELOVL3, DOT1L,
JDP2, EIF2B3, TINAGL1, RCOR2, DCTN4, ZFP14, ZBTB45, G0S2, CLDN4, RAB11FIP4, HELZ2, NDUFC2, CBARP, MIR599, IRX1, SPHKAP, CD55, CUL1, GIMAP8, OR7A17, LOC286068, LMAN2, OR2H2, GOLGA4, MAP2K2,
CCDC85B, EIF4EBP1, FYTTD1, ST14, CHUK, TAF15, SNORA49, TUBD1, SOCS6, TSHZ2, PPBP, SYNPO2, BST2, DTWD2, PKD2L1, SFPQ, NDC80, TMBIM1, DUSP19, TRPM1, FOXN3-AS1, GP1BA, MT2A, CREBL2, PM20D2,
MIR186, TMEM86B, ATF7IP, SYT5, LPCAT1, PDIA3P1, MIR659, CFAP47, KARS1, GPKOW, RPL35, ARL16, PRODH2, MT1F, TRAP1, IQUB, EIF5A, CDK11B, LYL1, NIPAL1, NIPSNAP1, C1QBP, RBP4, TMEM176A, TTBK1,
RNF113A, SELENBP1, SPMAP1, SMYD5, RETREG3, SDC4, BMS1P1, BUD23, CIAO2B, NARF, NUBPL, ARSL
